Organism: Homo sapiens
Source: Enrichr library LINCS L1000 Chem Pert
Set type: genes differentially expressed after treatment with a drug or compound
Resource: https://clue.io/

Up-regulated or higher (78):
ABCC5, ACP3, ADCY9, ADGRE5, AGR2, ARG2, ARHGAP6, BIRC3, C2CD2, CEACAM6, CKB, CLIC3, COL1A2, COL3A1, CSGALNACT1, CXCL1, CXCR4, DARS1, DUOX2, ENAH, ENDOD1, EPHA3, EPHA4, ERO1A, EYA2,
FCGBP, FZD5, GDF15, GPD1L, GPRC5A, GREB1, GSTM3, H1-2, ID4, IGKC, KCNMA1, KLHL21, LCN2, LGR5, MAST4, MATN2, MGP, NBL1, NEFH, NEFL, NPY, NPY1R, OLFM4, PACSIN3, PCP4,
PDE1A, PLBD1, PLPP1, PMEPA1, PSD3, RAB21, RBPMS, REG3A, RGS5, RPS4Y1, S100P, SATB1, SCNN1A, SLC16A4, SLC24A3, SLC39A4, SORD, SPARCL1, SRC, STEAP1, TAP1, TBL1XR1, TBX3, TCIM, TMEM47,
TNFAIP3, TSPAN1, TSPYL5

Down-regulated or lower (70):
ACAT2 ACTN1 ADM ADRB2 ANXA1 ARHGDIA ARHGEF3 BSG CA1 CA2 CARMIL1 CD52 CELF2 CLU CMAHP COLEC12 CRABP2 CSTA CXCL13 CYTL1 DSP EFEMP1 EXT1 FAR2 GNAI1
HBD HPGD IGFBP6 IGL IL1RN KLF6 KRT14 KRT5 KRT6B LMO4 LTF MARCKS MTA1 NUAK1 PDGFA PDLIM5 PEG10 PERP PIP PLXNC1 POSTN PRKACB PSMD10 PTPRK PYCARD
RARRES2 RFC2 RGS2 RND3 RNH1 RPL38 S100A8 SDC1 SGK1 SLC16A7 SLC25A46 SPP1 SPRED2 SPRR1B SUPV3L1 TAGLN2 TIMP3 TMEM45A VCAN VDAC1

Gene list: LJP005 MCF7 3H-NU-7441-0.12
